Organism: Mus musculus
Source: Enrichr library RNAseq Automatic GEO Signatures Mouse
Set type: genes differentially expressed between conditions of a GEO RNA-seq study

Up-regulated or higher (250):
1700066M21Rik, 2610318N02Rik, Adgrl4, Ago4, AI593442, Aktip, Alg11, Ap2b1, Api5, Arhgap4, Arl5b, Arpin, Azi2, B230217C12Rik, Bche, Bcl2, Bclaf3, Bdnf, Bicd2, Bmal1, Bnip3l, Btaf1, Btbd1, Camkk2, Cbln4,
Ccdc43, Ccdc93, Ccl25, Ccl9, Ccnb2-ps, Ccnd2, Ccne2, Cfap47, Chordc1, Clec4a2, Clmp, Cobl, Cop1, Cops2, Crybg3, Cyp26b1, Cyria, D430041D05Rik, D5Ertd579e, D630045J12Rik, Dcp2, Dcph1, Dcun1d3, Ddit4l, Dennd1b,
Dennd5b, Derl2, Dimt1, Dio2, Dkk2, Dnaja1, Dnaja2, Dpp9, Dusp12, Dusp19, Dusp3, Eif1a, Elovl4, Elovl6, Enc1, Ermp1, Erp44, Etv1, Etv5, Evc2, Exog, Fam111a, Fam149a, Fam163a, Fam98a,
Fbxo28, Frmd3, Fxr1, Gabra2, Gan, Gdpgp1, Get1, Gm10118, GM20390, GM21897, Gm28035, GM28048, GM28285, Gm43517, Gm5124, Gpt2, Gpx6, Grem2, Grin2b, Gskip, Gtpbp8, H2bc6, Hcrtr2, Hdac4, Hivep2,
Hnrnpc, Homer1, Hpcal4, Hsd17b12, Hsp90aa1, Hsp90b1, Hspa1a, Hspa1b, Hspa4, Hsph1, Il4, Ilrun, Kcna2, Kif24, Klf5, Krt9, Layn, Lgalsl, Lrrtm3, Lsm11, Macrod2, Marf1, Med13, Mettl4, Mindy4b-ps,
Mlph, Mpdz, Naa50, Napepld, Nefl, Neto2, Neu2, Nf1, Nfatc1, Nhs, Nipa1, Nipal4, Nkap, Nos1, Nrcam, Nrg1, Nrip1, Nxph2, Pals2, Pde7a, Pdp1, Pex13, Pfkfb3, Phex, Phip,
Pitpnc1, Plaur, Pnrc1, Pou2af3, Ppp1cb, Ppp1r3e, Prdm2, Prkag2, Prkcb, Pten, Ptpn4, R3hcc1l, R3hdm1, R3hdm2, Rab11a, Rab28, Raver2, Rbm28, Rcn1, Rgs7bp, Rims3, Rmi1, Rps12-ps9, Rubcnl, Sacm1l,
Samd15, Samtor, Scn2b, Scn3b, Sdhaf3, Senp8, Serpinb8, Sertad4b, Sf3b3, Sfxn1, Sgsm1, Shq1, Slc15a4, Slc16a7, Slc25a46, Smap1, Smim10l1, Smim13, Smim15, Sntg2, Sorl1, Spast, Spred1, Spred2, Spred3,
Spry2, St6galnac5, Stc1, Stox1, Stt3b, Sub1, Sugt1, Suox, Synj2bp, Tac1, Taf3, Tardbp, Tcf4, Tcf7, Tent5a, Thap1, Tlr7, Tmem50b, Tmem64, Tox4, Trim2, Trim36, Tspan12, Tspyl5, Txlng,
Uba6, Ubash3b, Ube2a, Ube2b, Ube2v2, Ubl3, Uspl1, Uxs1, Washc4, Wipf2, Wnt2, Zdhhc13, Zfand6, Zfp180, Zfp512, Zfp607b, Zfp626, Zfp874a, Zfp933, Zfp946, Zfyve9, Zhx3, Zmat3, Zmynd19, Zmynd8

Down-regulated or lower (250):
Med30, Slc29a4, Ccdc60, Vwa7, Oasl2, Susd4, Cep164, Cartpt, Kat5, Gpr12, Arhgef10l, Eml3, Trim11, Vwa3b, Chd3, Entrep3, Pygl, Tead3, Col6a2, Faap20, Tbc1d7, Dgat2, Vipr1, Sidt2, Inava,
Odf2, Urah, Tacc3, G6pdx, Capsl, Gtf2ird1, Sfxn2, Crb2, Nme9, Myo5b, Kcne5, Slc26a10, Ogg1, Trim21, Vegfc, Scarb1, Rpe65, Maoa, Col13a1, Kcnj11, Kif7, Nts, Marchf10, Pitpnm1, Ptprh,
Evpl, Slc37a2, Galm, Pbx2, Wdr6, Pgd, Gm20605, Rft1, Xrcc5, Irag1, Tuba1c, Ccdc62, Carm1, Arhgef33, Mthfd1l, Mgat4b, Hmgb3, Nrarp, Erf, Rcc1, Catsperd, Lgals3bp, Scmh1, Sat2, Morc2b,
Art3, Ppp2r2d, Gdpd5, Cyp2d22, Smpdl3b, Col6a1, Zfp523, Mdh1b, Col5a3, Ppif, Tbcd, 2310022B05Rik, Sox12, Crb3, Anxa3, Acsf2, Zfp64, Pgbd1, H6pd, Caprin2, Fap, Naa60, CH25-588N10.2, Slc12a9, GM10025,
Ccdc30, Lbp, Mtfr1l, Dnaaf1, Tcf7l1, Xrcc3, Ntrk1, Idh2, Hacl1, Marveld1, Hdac3, Kcnt1, Tfap4, Pde2a, Ttc39a, Fgl2, 4930523C07Rik, Dcaf15, Tbx2, Slc12a4, Ucp3, Ttc39c, Skic2, Morn1, Ddx11,
Dlx2, Parvb, Bbs2, Uba1y, Zc2hc1c, Hyal2, Camk2b, Rbm3, Hdac1, Cks2, Sfrp5, Bdh1, Bbox1, Sirt5, Cygb, Mmab, Rspo1, Nudt6, Cd276, Ccdc160, P2ry14, Pkn1, Phf11d, Cpne2, Tinf2,
Entpd2, Mr1, Cbr4, Cdh13, Xrra1, Pcgf2, Ap1g2, Kcnmb1, Snai3, Wdr91, Cul7, Sparc, Ass1, Lrrc46, Spint2, Rasl10b, Rem2, Fkbp15, Tmod1, Minar2, Il17rb, Chia1, Tpbg, Shisa8, Nme7,
Sema3f, Slc32a1, Hrh3, Gadd45b, Rpa2, Dpysl4, Nek6, Adgrg1, 6820408C15Rik, Asb16, Cfap54, Ncs1, Amz1, Pnpo, Snx7, Dynlt5, Afg3l1, Col9a3, Efemp2, Ano2, Ly6m, Rcor2, Slc8a3, Krt77, Gas6,
Atp5f1a, Riok1, Zscan12, Fblim1, Penk, Slc13a5, Ak8, Calr3, Itga11, Eml2, Rpap3, Tnfsf13b, Cd59a, Rwdd3, Tfe3, Hlx, Bambi, Rnf31, Cirbp, Slc9a1, Slc16a8, Pcsk9, Gm10108, Rd3, Chchd2l2,
Msx1, Wdr38, Fhl1, Nqo1, Tekt5, C1qtnf6, Pfkl, Sgsh, Six5, Ssc4d, Rps6ka4, Whamm, Rtel1, Zfp316, Spint1, Rps6-ps4, Ginm1, Slc22a21, Arhgef5, Asap3, Kifc2, Ccdc74a, Itih3, Ache, Thbs3

Set: Chronic Haloperidol Effects Gene GSE67750 1
Study: GSE67750
